Organism: Mus musculus
Source: Enrichr library RummaGEO DrugPerturbations 2025
Set type: genes differentially expressed after treatment with a drug or compound
Resource: https://rummageo.com/

Up-regulated or higher (1115):
A1cf, Aadat, Aak1, Aamdc, Aars1, Abat, Abca2, Abcb11, Abcb9, Abcc3, Abcc6, Abcd3, Abcd4, Abhd14b, Abhd3, Acaa1a, Acaa2, Acad10, Acad11, Acad8, Acadm, Acadsb, Acadvl, Acat1, Acbd5,
Acot12, Acox1, Acp6, Acsl1, Acsm1, Acsm5, Acvr2b, Acy3, Adck5, Adcy9, Adh4, Adh5, Adi1, Adk, Adprm, Adra1b, Adrb3, Adtrp, Afg3l2, Afm, Agbl3, Agmat, Agpat3, Agt, Agxt,
Ahcy, Akap1, Akap9, Akr7a5, Alas2, Aldh16a1, Aldh1l1, Aldh2, Aldh6a1, Aldh7a1, Aldh9a1, Aldob, Aldoc, Alkbh7, Alkbh8, Amdhd1, Amfr, Anapc13, Ang, Angptl4, Ank, Anks4b, Anp32a, Anxa9, Aoc3,
Ap1g2, Ap4b1, Apoa2, Apoa5, Apoc1, Apoc3, Apoc4, Apoe, Apoh, Aqp9, Arhgap26, Arhgap42, Arhgap5, Arhgef26, Arhgef37, Armcx5, Arrdc3, Arrdc4, Arvcf, Ascl4, Asgr2, Aspdh, Aspscr1, Atad1, Atf5,
Atf7ip, Atg10, Atg13, Atg2a, Atg3, Atg7, Atosa, Atp11c, Atp5f1d, Atp5mg, Atp5pd, Atp6v0d2, Aup1, Avl9, Avpr1a, Azgp1, B2m, B3gnt8, B3gnt9, B4galt3, Baat, Bag4, Bbox1, Bcap29, Bdh1,
Bfar, Bhlhe41, Bhmt, Bid, Blvrb, Bmp1, Bnip3, Bola1, Bphl, Brap, Btd, C1d, C1qtnf4, C1rl, C2cd2, C8g, Ca1, Ca12, Ca5a, Ca8, Cabyr, Cadm3, Calb1, Camk2n1, Cant1,
Card6, Carm1, Ca3, Cars1, Casp6, Catsper2, Cbr1, Cbr4, Cbs, Ccar2, Ccdc107, Ccdc116, Ccdc152, Ccdc24, Ccl24, Ccni, Ccnl2, Ccpg1, Ccs, Cd164, Cd1d1, Cd46, Cdadc1, Cdc14b, Cdc42bpa, Cdh2,
Cdip1, Cdk5rap1, Cdkn2aip, Cdo1, Cebpa, Cecr2, Cela2a, Cept1, CES3, Cfap119, Cfap68, Cfh, Chchd10, Chchd7, Chic1, Chp1, Chpf2, Ciao1, Cib2, Cimip3, Cirsr, Cisd1, Cldn2, Cldn3, Clec4f,
Clpp, Clpx, Cmbl, Cmc1, Cmc4, Cmtm8, Cnbp, Cnmd, Cnnm3, Ccr4, Cnppd1, Cnpy2, Cnpy3, Cntnap2, Coasy, Col18a1, Col23a1, Cops2, Cops6, Coq10a, Coq4, Coq8a, Coq9, Coro7, Cox5b,
Cox6c, Cox7b, Coxfa4, Cpeb4, Cped1, Cpn2, Cpox, Cpq, Cpsf4l, Cpt2, Crbn, Creb3, Creb3l3, Crebl2, Crebrf, Creg1, Crip2, Crot, Csad, Csrp3, Cstf2t, Cstpp1, Ctdsp1, Scp2, Ctsf,
Ctxnd1, Cwf19l1, Cyb5a, Cyb5rl, Cpn1, Cyp26a1, Cyp27a1, Cyp2e1, Cyp2u1, Cyp4v3, Cyp51, Cyp7b1, Cyp8b1, Cyren, Dact2, Daglb, Dcaf11, Dcaf6, Dcaf8, Dct, Dctn2, Dcun1d1, Dcxr, Ddi2, Ddrgk1,
Decr1, Decr2, Dedd2, Dennd2d, Depp1, Deptor, Dera, Derl2, Dgat2, Dhdh, Dhrs3, Dhtkd1, Dhx40, Dido1, Dio1, Dixdc1, Dlec1, Dmgdh, Dmtf1, Dnaja3, Dnajc28, Dnase1, Dnpep, Dock10, Dpm1,
Dpp4, Dppa2, Dpyd, Dpys, Dst, Dtna, Dus4l, Dvl2, Dync2i1, Ech1, Echdc2, Echdc3, Eci1, Eci2, Ecm1, Edf1, Efna1, Efr3a, Egr1, Lbp, Eif4b, Eif4ebp1, Elac2, Ell, Ell2,
Elovl3, Eml5, Enpep, Enpp1, Ephx2, Eps8l2, Erbb3, Erg28, Eri2, Ero1b, Esr2, Esrp2, Esrrg, Etfdh, Etfrf1, Etnk2, Eva1a, Exoc7, F10, F12, F2rl2, F7, F9, Faah, Fabp1,
Fabp12, Fabp2, Fah, Fahd1, Fam13a, Fam20a, Fbxl20, Fbxo21, Fbxo31, Fbxo36, Fbxo40, Fbxo8, Fcgrt, Fdft1, Fdx1, Fech, Fetub, Fev, Fgb, Fgf1, Fgf2, Fggy, Fitm1, Fitm2, Flad1,
Flcn, Fmo1, Fmo3, Fn1, Fn3k, Fndc4, Fndc5, Fnip1, Foxn3, Foxp3, Fpgs, Ftcd, FTL, Furin, Fxyd1, Fzd8, Gaa, Gabarapl1, Gabra2, Galm, Gamt, Gatb, Gc, Gbe1, Gcdh,
Gcgr, Gch1, Gchfr, Gclm, Gcsh, Gdi1, Ggact, Ggnbp2, Ghitm, Ghrl, Gjb1, Gjb2, Glb1l, Glo1, Glt1d1, Glud1, Glul, Gna14, Gne, Gng7, Gnmt, Gnpnat1, Gns, Gpbp1l1, Gpcpd1,
Gphn, Gphr, Gpld1, Gpr108, Gpr12, Gpx1, Gpx6, Grid1, Grpel1, Grpel2, Gstk1, Gsto1, Gstt1, Gstz1, Gucd1, Gys2, H2ac19, H3c13, H6pd, Haao, Hacl1, Hadha, Hagh, Hal, Harbi1,
Hbp1, Hcfc1r1, Hcn4, Hdac11, Hdac6, Hebp1, Hectd2, Hectd3, Herc4, Herpud1, Hgfac, Hgsnat, Hhip, Hibadh, Hibch, Hint2, Hint3, Hlcs, Hltf, Hmgcl, Hmgcs1, Hmgcs2, Hnf4a, Hoga1, Hopx,
Hpd, Hps4, Hpse2, Hsd11b1, Hsd17b11, Hsd17b2, Hsd17b4, Hsd17b7, Hsd17b8, Hsd3b7, Hsdl2, Hspb6, Htatip2, Htra4, Hyal1, Hyal2, Hycc2, Hykk, Iah1, Ibtk, Idi1, Ido2, Ifi35, Ift20, Igf1,
Igfals, Igfbp2, Igfbp4, Igip, Il15ra, Il17re, Il1rap, Il2, Il4ra, Il6ra, Immp2l, Inca1, Inf2, Insr, Iqcb1, Ireb2, Irf1, Irf3, Irf6, ISOC2, Itga7, Itih1, Itm2b, Bri3, Jade1,
Josd2, Junb, Kcnk10, Kcnn1, Kcnn2, Kcnrg, Kdsr, Khk, KIAA0040, KIAA1143, Kif1c, Klf11, Klf9, Klhdc7a, Klhdc8a, Klhl2, Klhl24, Klkb1, Kng1, Kyat1, Kyat3, L2hgdh, Lactb2, Lamp2, Lap3,
Lcat, Ldhd, Leap2, Letmd1, Lgals8, Lhpp, Lias, Lifr, Lima1, Lims2, Lipc, Llgl2, Lonp2, Lrit2, Lrp1, Lrp4, Lrrc61, Lrtm1, Lurap1l, Ly6g5b, Lyl1, Lypla1, Lypla2, Macrod1, Mafg,
Mafk, Magix, Man2b1, Map1lc3a, Map1lc3b, Gck, Gckr, Mapk15, Mapkap1, Mapt, Marchf6, Masp2, Mat1a, Mbd5, Mbl2, Mc1r, Mcc, Mcee, Mcm10, Mdh1, Me3, Metap1d, Mettl26, Mettl27, Mfsd6,
Mgll, Mgst1, Mia2, Mia3, Micos13, Mief1, Mief2, Mip, Mlxipl, Mlycd, Mmd, Mmp16, Mmut, Mocs1, Mocs2, Mon2, Mpc2, Mpnd, Mpp4, Mpv17l, Mrnip, Mrpl15, Mrpl24, Mrpl38, Mrps24,
Mrps34, Mrps35, Msmo1, Msrb1, Mtarc2, Mterf3, Mterf4, Mtg1, Mtif3, Mtss1, Mtus1, Mtx2, Mvk, Mxd4, Mxi1, N4bp2, Naa80, Nadk2, Naprt, Narf, Nars2, Nat9, Naxd, Ncaph2, Ncbp2as2,
Ncmap, Ndfip1, Ndrg2, Ndst2, Ndufa10, Ndufa13, Ndufa3, Ndufa6, Ndufa7, Ndufa9, Ndufb2, Ndufb5, Ndufv1, Ndufv3, Neurl4, Nfasc, Nfia, Nim1k, Nipsnap1, Nit2, Nkain3, Nkiras1, Nlrp12, Nlrp6, Nop10,
Nop53, Nop9, Notum, Nova1, Npc1, Npepl1, Npr2, Nr0b2, Nr1d1, Nr1d2, Nr1h4, Nr1i2, Nr1i3, Nrbp2, Hrg, Nrn1, Nrp1, Nsun4, Ntan1, Ntm, Ntn3, Nuak2, Nudt12, Nudt14, Nudt7,
Nxpe2, Oaf, Oat, Ocln, Ogfod2, Onecut2, Opa1, Oplah, Or4k5, Ormdl3, Osbpl1a, Osbpl9, Otc, Pah, Pank1, Paqr7, Paqr9, Park7, Parp10, Pax9, pc, Pcca, Pccb, Pced1a, Pcmtd1,
Pcp4l1, Pctp, Pcyt2, Pdcd4, Pde6a, Pde6c, Pdilt, Pdk1, Pdk2, Pdp2, Pdzd9, Pecr, Peli2, Pemt, Pex11b, Pex11g, Pex13, Pex16, Pex19, Pex39, Pex6, Pex7, Pglyrp2, Pgpep1, Pgrmc1,
Phyh, Pid1, Pigb, Pigr, Pim1, Pink1, Pithd1, Pja1, Plbd1, Plekha6, Plekhb1, Plin2, Pllp, Plpbp, Pltp, Pm20d1, Pnma8c, Pnpla2, Pnpla8, Pnpo, Pold2, Poldip2, Rbp4, Pomp, Pon1,
Ppcdc, Ppdpf, Ppfia2, Ppm1a, Ppm1h, Ppm1k, Ppp1r3e, Ppp1r9a, Ppp2r1a, Ppp2r1b, Prdm9, Prdx1, Prdx5, Prex2, Prkcz, Prkd3, Prkn, Prlr, Proc, Prodh, Prodh2, Proz, Prpf19, Prr16, Prss53,
Prune2, Psma6, Psmb3, Psmb6, Psmd12, Psmd3, Ptdss1, Ptk2b, Pxmp2, Pxmp4, Qsox1, Rab30, Rabac1, Raf1, Rapgef4, Rarres2, Rars2, Rb1cc1, Rbm42, Rcan2, Rcl1, Rd3, Pan2, Rdh14, Rdh16, Rdh5,
Reep6, Retreg1, Retreg2, Retsat, Rfx4, Rgl3, Rgn, Rhbg, Ric8a, Rida, Riiad1, Rims3, Rmc1, Rmdn2, Rmnd1, Rmnd5a, Rnase4, Rnd1, Rnf13, Rnf149, Rnf217, Rnft1, Rnpepl1, Robo3, Rpl3,
Rprd2, Rps6kb2, Rps6kl1, Rrp7a, Rsph4a, Rtf2, Rwdd3, S100a1, Saa4, Samtor, Sardh, Scap, Scnn1a, Scrn2, Sdc2, Sdc4, Sdha, Sdr42e1, Sec14l2, Sec16b, Sec22a, Sec61a1, Sec62, Sel1l, Sephs2,
Sepsecs, Serpina6, Serpina7, Serpina9, Serpinc1, Serpinf1, Serpinf2, Sertad3, Setdb1, Sp5, Sgf29, Sgms2, Sgpp2, Sh2d7, Shfl, Shmt1, Shmt2, Shpk, Shprh, Sirt7, Skp1, Sla2, Slc10a1, Slc16a10, Slc16a11,
Slc16a7, Slc17a2, Slc17a3, Slc17a8, Slc18a1, Slc19a2, Slc1a1, Slc1a2, Slc22a3, Slc22a4, Slc24a5, Slc25a16, Slc25a23, Slc25a30, Slc25a42, Slc25a46, Slc25a47, Slc27a2, Slc27a5, Slc29a1, Slc2a2, Slc2a5, Slc2a9, Slc31a1, SLC35E2B,
Slc37a4, Slc38a3, Slc38a4, Slc38a6, Slc46a1, Slc49a4, Slc4a4, Slc4a9, Slc66a2, Slc6a1, Slc6a13, Slc7a10, Slc7a2, SLCO1B3, Slco2a1, Slco2b1, Smcr8, Smim13, Smim19, Smoc1, Smpd2, Snapc5, Sned1, Sntg2, Snx21,
Sod1, Sod2, Sord, Sos1, Sox13, Sox5, Spag4, Spag8, Spata6l, Sphk2, Spring1, Sptbn2, Spx, Sqstm1, Sra1, Srgap3, Srms, Srr, Srsf5, Ss18l2, St14, Stard10, Stard4, Stk25, Stk38l,
Stmp1, Stoml2, Stox2, Stradb, Stx1b, Sucla2, Suclg2, Sugct, Sult1a1, Sult1b1, Susd4, Svip, Sycp3, Syt3, Sytl1, Tafa2, Tapt1, Tbc1d15, Tbc1d17, Tbc1d9b, Tbcd, Tbx3, Me1, Tcf25, Tcp1,
Tcp11l2, Tcta, Tdo2, Tenm3, Tex12, Tex2, Tfip11, Tfr2, Tgds, Tgfbrap1, Thap7, Thnsl2, Tiam2, Tlcd4, Tle5, Tm7sf2, Tm9sf2, Tmbim6, Tmem106b, Tmem175, Tmem184a, Tmem19, Tmem205, Tmem238, Tmem59,
Tmem70, Tmprss6, Tns2, Tomm40l, Tomm70a, Tprkb, Trafd1, Trhde, Trib3, Trim24, Trpc4, Trub1, Tsacc, Tsga13, Tspan12, Ttc33, Ttc36, Ttpa, Ttr, Tubgcp6, Tulp2, Tusc2, Tut7, Txn1, Txnrd2,
Txnrd3, Tzmp1, Ube2r2, Ubr3, Ubxn1, Ubxn4, Ugp2, Ugt3a1, Ulk2, Upb1, Uqcc1, Uqcc3, Uqcc5, Uqcr11, Uqcrc1, Uqcrq, Uros, Usf2, Usp4, Uvrag, Vamp1, Vars2, Vcp, Vkorc1, Vmac,
Vnn1, Vps4b, Vps53, Vwa8, Wdr45, Wdr6, Wdr73, Wdr81, Wdtc1, Wipi2, Wrnip1, Xbp1, Xpa, Xpot, Xylb, Yif1a, Ypel1, Zap70, Zbtb44, Zc3h12a, Zfand5, Zfand6, Zfhx4, Zfp2, Zfp622,
Zfp655, Zfp661, Zfp787, Zfr2, Zfyve1, Zhx3, Zkscan1, ZNF3, ZNF660, ZNF707, Znrf1, Zranb1, Zscan26

Down-regulated or lower (1501):
Chek2, Rps8, Sptssa, Polq, Bub1b, Gask1b, Cdh3, Rpl3, Tpd52, Selenoh, Nectin4, Dars2, Mthfd2, Ak6, Purb, Stim2, KIF4A, Mrpl33, Cdca2, Saxo6, Sgpl1, Plk1, Kif23, Rpl35, Rrm1,
Sorbs2, Gpx7, Qki, Emp1, Arhgef16, Wdsub1, Sptbn1, Slc16a3, Ube2s, Yaf2, Csnk1a1, C1qtnf12, Mad2l1, Ifrd1, Nckap1l, Tbxas1, Tmsb10, Camkk1, Cd14, Arhgap25, Timp1, Uhrf2, Ect2, Trpv2, Panx1,
Il10rb, Tmem254, Ccdc158, Fsbp, Chst12, Zdhhc2, Olfml2b, Actr3, Abhd8, Pck2, Cnn2, Lamc1, Pspc1, Prrg3, Lrmda, Setd7, ZNF280B, Dusp8, Ddias, Skil, Calu, Gtf2e2, Ets1, Fcer1g, Ints1,
Ppard, Ncf2, Snrpc, Kcne4, Hexb, Lrrc17, Tom1l2, Tmem86a, C5ar1, Atad2, Erlin1, Cd84, Klc1, Myo5a, Rpl8, Fbln1, Cbx5, Neurl3, Pak4, Hsp90aa1, Nampt, Spred1, Epdr1, Dok1, Cse1l,
Adamts10, Msrb3, Rbbp8, Cntln, Spon1, Mpi, Zfp750, Thbs2, Cfl1, Cpd, Cavin3, Krtcap2, Lmo4, Mrc2, Mmp17, Pgam1, Col6a1, Cc2d2a, Dhrs9, Elapor1, Cpxm1, Nuf2, Cyth4, Paqr4, Sdk1,
Tspan5, Slco3a1, Oip5, Gnb1, Anxa4, Elob, Mcm2, Msn, Slc16a1, Phlda3, Snrpg, Reep5, Laptm5, Ntf5, Rims4, Wfikkn2, Fanci, Snx5, Sec61g, Hmgb1, Tor3a, Ccdc80, H1f10, Pde12, Tgfbr2,
Septin6, Aspm, Isyna1, Pafah1b2, Ntrk2, Pgm1, Tcim, Atf3, Perp, Ppip5k1, Ctu2, Cib3, Cdt1, Aurkb, Gng11, Skap2, Syk, Iqgap1, Eif4e, Pcna, Gfm1, Asf1b, Sass6, Gapdh, Srsf6,
Cdc42se1, Ccsap, H2az1, Tep1, Gpr35, Lum, Cks2, Diaph3, Cct7, Mtmr6, Rpl32, Nebl, Kif11, Rhoc, Fndc3b, Gins4, Tmem167, Pygb, Tmsb4x, Tsku, Ltf, Arhgap18, Tnfsf12, Prpf40a, Arrdc1,
Lpar1, Igsf8, Adarb2, Mphosph6, Ywhaz, Selplg, Fstl1, Tipin, Chn1, Nrg1, Anapc15, Csf1, Scyl2, Sec13, Gpaa1, Rfc2, Armcx2, Ly75, Aplp1, Adam15, Gspt1, Sec61b, Tbx20, Cd68, Naa35,
Bicc1, Nusap1, Fuca2, Ttk, Armcx1, Itgax, Arhgap10, Fam110a, Lcorl, Chst11, Ssr3, Snrpd2, Gdf3, Phyhipl, Trak2, Nckap1, Msr1, Lsm4, Cdc20, Xtbd1, Traf7, Ednrb, Nid1, Cerk, Notch2,
Prelid1, Rap1b, Cenpf, Phldb1, Dot1l, Clstn1, Psrc1, Dact3, Ap3s1, Ncaph, Myom3, Sirpa, Tmem106c, Elmo1, Cr2, Basp1, Cep72, Kmt5a, Fcrl2, Gnai2, Knstrn, Poglut2, Rps9, Itpripl2, Hpx,
Dlgap5, H2az2, Prps2, Dek, Tcf7l2, Bbip1, Oard1, Nmral1, Stab1, Coro1c, Inhba, Ost4, Glg1, Mfng, Dnajc9, Neurl1b, Rhno1, Uap1l1, Myo10, Kntc1, Mrpl53, Rab3d, Rap1gap2, Anapc5, Supt5,
Cops3, Mllt3, Tfrc, Mrps6, Selenof, Frk, Fam20b, Slc16a6, Fuom, Kpnb1, Itih5, Fgfr1, Grb10, L1td1, Rps19, Mutyh, Col4a2, Tmem64, Zdhhc15, Ap1s1, Cstb, Slc10a2, Exoc4, Itga9, Nop58,
Capza2, Cnot6, Ski, Mtfr2, Adamtsl1, Cybb, Ckap2l, Tmem37, Tubb4a, Ccr2, Col4a5, Rpl36a, Tff3, Hebp2, Soat1, Arl4c, Rab3il1, Gria3, Plcl1, Eri1, Cxcr4, Irf8, Rpl37a, Ilf2, Wasf1,
Cmc2, Ankrd9, Cstf2, Acly, Nhp2, Cenpl, Abca9, Crtap, Mef2d, Ccne1, Coro1a, Kif22, Stk17b, Rp2, S100a4, Acer3, Sapcd2, Plk4, Itm2c, Abcg1, Il17rb, Apoa4, Cox6b2, Nck2, Vangl1,
Flna, Tmem43, Slc15a3, Ehd2, Ptgfrn, Rpl31, Pstpip1, Snrpd1, Ankmy1, Camk2n2, Rassf9, Hrh1, Ak1, Calm1, Pou6f1, Wdr1, Ptma, Olfml3, Foxm1, Fignl1, Myof, Alcam, Espl1, Lcn2, Fbn1,
Slc7a4, Ubl4a, Wnk1, Swap70, H3c13, Pgd, Rps3a1, Kbtbd8, Lsm2, Mrtfa, Dnah14, Ca2, Rpl39, Kcnmb1, Sgo1, Rhog, Sparc, Col5a1, Gng12, Ankfy1, Hsd17b13, Cycs, Vsir, Btnl9, Hk3,
Ranbp1, Zbtb47, Oxct1, Lsm11, Pdgfa, Dlk1, Derl3, Ccnb1, Pdxp, Desi2, Hmgn1, Rnd3, Snrpe, Cip2a, Slirp, Slc9a7, Cavin1, Tomm20, Nup107, Camk1, Rad18, Ippk, Pcdh17, Sf3b3, Ndfip2,
Rer1, Tnc, Gmfb, Amn, Rgs19, Zgrf1, Rps24, Ywhaq, Tent4a, Fbn2, Stmn1, Sh3pxd2b, Nudcd2, Smpd3, S100a8, Dnajc10, Ncapg2, Fyb2, Bora, Slamf9, Mmp7, Rcc2, Pla2g7, Nav1, Dnajc22,
Gltp, Poc1a, Asns, Tuba1c, Fubp3, Rad51ap1, Spc25, Zwilch, Syn3, Ccdc167, Capg, C1qtnf6, Anp32b, Rps7, Sgk1, Ms4a7, Cdk5rap2, Nsd2, Capn12, Ackr3, Zmym1, Pigz, Prr11, Ostn, Robo2,
Pakap, E2f1, Rpl29, Fyn, Bola3, Ube2v2, Kif2c, Ankrd1, Sh3bp1, Hnrnpab, Rps3, Vegfc, Sestd1, Spink1, Gpnmb, Adamts12, Espn, B4galt1, Ckap4, Eef1akmt1, IFI27L2, Zfp516, Rassf2, Rccd1, Tyrobp,
Srpx, G6pdx, Il21r, Depdc1a, Rplp0, Simc1, Degs2, Col3a1, Ncam1, Mettl9, Mcm8, Smc6, Lrrc32, Spta1, Il17ra, Baz1a, Ptn, Rab8b, Hnrnpa2b1, Knl1, ZNF566, Slpi, Troap, Rack1, Bst2,
Stub1, Arpc2, Kif15, Ndc1, Ppih, Pmf1, Tlnrd1, Sms, Cdc27, Stil, Rbp1, Mmp12, Ucp2, Eef1g, Ccnd2, Sulf2, Prom1, Myl12b, Tra2b, Mlec, Sfrp4, Nqo1, Tpm1, St6galnac4, Ipo9,
Ptrh1, Gla, Ca13, Postn, Lnpk, Hnrnph1, Cdk2ap1, Vcpkmt, Plxdc2, Pbk, Frat2, Tnfaip1, Dmrta1, Smtn, Rcn2, Snrnp25, P2ry14, Tuba1a, Sorl1, Chrna4, Mpzl2, Bambi, Col4a1, Relb, Uprt,
Stt3b, Mpp1, Kif20b, G2e3, Pak1, Dtymk, Tmem229a, Adamtsl2, Sfxn1, Tdg, Adgre1, Kif14, Cpsf6, Mlst8, Arl6ip1, Adprh, Lmna, Anxa1, Ergic1, Clptm1, Cxadr, Ddr1, Ptprc, Rftn1, Gen1, Ncapd2,
Gas2, Bub3, Jun, Jam2, Trim37, Ets2, Cxcl16, Septin2, Camkmt, Haus8, Cenph, Mtmr12, Macir, Gnb5, Srgn, Bex3, Hmmr, Prkar2b, Steap2, Ccl2, Raph1, Cenpt, Tmpo, Rrm2, Ctss,
Spc24, Dpy19l3, Psat1, Arpc1b, Atp5if1, Actn1, Mrpl13, Eif1ax, Tk1, Sox4, Arpc4, Il7, Col8a1, Fam180a, Dip2b, Rpsa, Lox, Metrnl, Flrt3, Btg2, Rab6a, Myh10, Tceal8, Dhfr, Sumo2,
Rps6ka3, Srprb, S100a11, Anxa2, Rhoq, Rps10, Cbr3, Plekha2, Cdkn2d, Elovl1, Wfdc2, Kif18b, Ppp6r3, Samm50, Pdgfrl, Nfe2l3, Kcnh7, Zbtb35, Qsox2, Rplp2, Afp, Pclaf, Tusc3, Fxyd5, Abcc1,
Pdzd7, Comtd1, Cacybp, Banf1, Iqck, Anxa3, Bzw1, P2rx7, Foxk2, Hs3st1, Plek, Zfp90, Tubb4b, Ago2, Srsf3, Ndrg4, Cdc6, Map4, Thbd, Marcks, Col5a2, Mfap2, Rad21, Hspa1a, Ccdc120,
Nucb2, Naa20, APOBEC3H, Col1a1, Mmp8, Krt8, Eloc, Cyp1b1, Cnot9, Snrpb2, Rpa1, Nptn, Drp2, Zeb2, Cd53, Gls, Inka2, Cacna1c, Rbmx2, Susd3, Mex3a, Tma7, Cltc, Loxl4, Dcun1d3,
Sfpq, Trps1, P2ry2, Plekha8, Rpl23a, Arhgap1, Dipk1b, Rpl12, Abcb1b, Aldoa, Ramp2, Acer2, Apoc2, Nt5c, Armcx6, Mns1, Igfbp7, Mfsd2a, Lgals1, Tagln2, P3h4, Gpr176, Smchd1, Hrob, Ube2k,
Commd10, Cenpu, Polr2b, Vcan, Trim47, Ptpre, Gpc6, Tmc3, Gask1a, Gucy2c, Sh3glb1, Rad51b, SGO2, Zdhhc21, Pkm, Intu, Ofd1, Cks1b, fh, Klhdc10, Arhgap11a, C1qtnf2, Milr1, Ints6l, Pcgf2,
Cpne2, Pak1ip1, Ywhae, Clec5a, Rpl26, Tcf24, Cysltr1, Rreb1, Slc35b1, Lmnb1, Trim59, Smc4, Hspb2, Plac9, Erp29, Slc25a51, Zwint, Parpbp, Galnt3, Cep76, Plxna3, Capzb, Hnrnpa1, Ska1, Slc66a3,
Cnpy4, Rps13, Dnah11, Csdc2, Pcdh12, Heatr6, Epn3, Rpl7a, Megf9, Eid1, Cdkn1a, Fblim1, Eif4a1, Cdca5, Fmr1, Rem1, Timp2, Meis1, Ube2l3, Ppic, Copg1, Serpini1, Lgals3, S100a6, Bag2,
G3bp1, Ywhah, Dynll1, Dnajc19, Necap2, Ckap2, Itgb2, Arhgef2, Klf4, Lpl, Mmd2, Spdl1, Col1a2, Alyref, Mmp14, Dnajb1, Ubald2, Pxdn, Pold1, Fbln2, Tmem176b, Sting1, Dnah1, Fundc2, Fancb,
Filip1l, Ift57, Odc1, Cfap44, Mapre2, Ptger3, Maml3, Tpmt, Tcaf1, Slc35e4, Lsp1, Adam12, Kirrel1, Cebpd, Tuba1b, Psph, Creb5, Kcnd1, Crip1, Emilin1, Nrxn1, Tubb2a, Ly6d, Ptgr1, Sgce,
Ska2, Txndc5, Maged2, Rap2b, Nubp1, Nabp1, Mxra7, Nans, Pea15a, Aplf, Scn8a, Tm4sf4, Gfpt2, Snx20, Cdc42, Specc1, Sema4d, Crybg1, Exoc3l4, Tyms, Ctnnbip1, Usp43, Rgs2, Itga6, Hpf1,
Frzb, Ptpro, Rbm14, Ube2t, H3-3B, Snx3, Dazap1, Dync2li1, H2ax, Bace2, Rbbp7, Ppp1r14b, Rangap1, Anp32e, Cflar, Phf19, Anapc11, Ccl19, Chek1, Psip1, Pdik1l, Fzd2, Apbb1ip, Akr1b1, Vim,
Cotl1, Itgb3bp, Melk, Higd1a, Hnrnpa0, Ctsb, Krt19, Rasa3, Incenp, Hnrnpk, Cd38, Lsm8, Cav2, Mapk3, Xpo1, C1qtnf7, Wls, Rinl, Map4k4, Man1c1, Cenpw, Wee1, Kdelr2, Ptpn1, Actg1,
S100g, Ccn2, Ctps2, Dnph1, Ccdc39, Plac8, Cacul1, Tpi1, Elavl1, Rgs5, Kif12, Prcp, Top1, Uba3, Wfdc3, Ccnf, Ccdc18, Map3k10, Rpa2, Tmem45a, Cenpm, Krt14, Scube1, Pcolce, Akap12,
Polr2l, Mta3, Slc25a4, Fancd2, Cbl, Rps16, Ppp2r5c, Spata24, Sack1d, Gas2l3, Myef2, Gramd1b, Ldha, Adgrg6, Cd34, Zmat3, Tpm3, Shcbp1, Trip13, Ccdc34, Inpp5d, Ska3, Efcab11, Lrrc59, Prkcd,
Pdzk1ip1, Fam81a, Dkk3, Lasp1, Muc1, Tlr1, Vrk1, Ap2b1, Jund, Mfge8, Prim1, Traip, Mr1, Slc72a1, Fst, Gldn, Itga8, Myl6, Vps33b, Noc3l, Mastl, Mcm5, Dbf4, Top2a, Pnpla5,
Sdcbp, Cd55, Clint1, Septin8, Set, Ctsd, Lhfpl1, Pgp, Scamp5, Fsd2, Cep57l1, Cenpe, Tspan8, Vill, Prrx1, Nup93, Hs2st1, Sla, Clec7a, Lgi2, Sox7, Cnih1, Nup205, Cdkn2c, Hells,
Plaat1, Hirip3, Serpinh1, Prickle3, Sae1, Cenpp, Srsf7, Myo1h, Wdr89, Uevld, Zbtb18, Tigar, Cdca3, Syncrip, Spdef, App, Ubxn11, Qrsl1, Pcdh18, Smoc2, Mcm3, Fabp4, Insc, Kif20a, Rpia,
E2f2, Cavin2, Golm1, Spag5, Tnni2, Camk2d, Gng2, Otulinl, Agpat5, Lig1, MMP23B, Septin11, Senp5, Ints8, Dpt, Mindy3, Gatad1, Mmp13, Cdkn3, Ythdc1, Bag3, Taf1d, Rpl41, Sipa1l1, Reep4,
KIAA1217, Fabp5, Dut, Matn2, Bmal1, Cfap91, Tspan32, Thbs1, Cd22, Gipc2, Dnmt3a, Flrt2, Uchl5, Pdgfra, Smc2, Tia1, Cemip2, Fmo5, Ubd, Tm6sf1, Cdca8, Adamts5, Mtcl1, Sptlc2, Tmem106a,
Hmgb2, Sult4a1, Tpx2, Sftpd, Tacc3, Serpine2, Rpn2, Fam184b, Fam161b, Cpxm2, Suv39h1, Wdr76, Nedd9, Misp, Bbs2, Gca, Iqgap3, Ddx39b, Nucks1, Zfp142, Art3, Sec11c, Ppm1d, Hmgn2, Arf4,
Npdc1, Lynx1, Lama2, C1qtnf5, Megf6, Slc37a3, Armcx3, Phlda2, Kcnj2, Plxnd1, Spp1, Ddx55, Marcksl1, Clspn, Aebp1, Cd63, Igdcc4, Plat, Ints2, Tsen34, Tubb6, Acsl4, Depdc1b, Vps36, Cibar1,
Ccnd1, Ier5, Nolc1, Mbnl3, Rbfox2, Ehd4, Slc9a5, Sall1, Rasal1, Atp1b3, C3ar1, Ppfibp1, Tspo, Plekho1, Ccr1, Cp, Sh3bgrl3, Epcam, Nxn, Med4, Vgll3, C1qa, Tpr, Scml2, Txndc16,
Larp7, Prss23, Birc5, Bclaf1, Anxa5, Plk2, Hspa8, Rbm15b, Itpka, Cep55, Morf4l2, Ccn4, Prepl, Acta2, Synj2, Zscan30, Rnf26, Nup54, Mcam, Clec12a, Csrp1, Actb, Aldh3b1, Elk3, Cd300a,
Hnrnpa3, Vdac2, Rpa3, Rpl13, Tnfaip8, Cbx6, Rtn3, Nap1l1, Ap3m1, Prg4, Slc51b, Zc3h7b, Rnaseh2b, Tnfrsf13b, Eeig2, Aurka, U2surp, Dnajc8, Ube2c, Rcn3, Alg8, Cd48, Gpx8, Mfap4, Svep1,
Pfkfb3, Cimip2a, Arhgef39, Rpusd1, Plod2, Dhx29, Acss1, Pgk1, Dbndd2, Nfe2l2, Fam72a, Ly86, Cd72, Tmprss2, Mxd3, Stc1, Ssr1, Mki67, Hpgds, Gpx3, Prss57, Ccnyl1, Bgn, Ppip5k2, Mapre1,
Katnb1, H3-3A, Fads3, Tgm2, Racgap1, Cd93, Tmem237, Cenpq, Ctsk, Fam25a, Mcm6, Agk, Fat3, Cd52, Myadm, Rgs1, Rhoa, Shisa4, Cdk1, AW554918, Nts, Ly6e, Ccnb2, Adamts2, Calm2,
Gng13, Prss35, Jdp2, Ube2n, Ubash3b, Trem2, Aaas, Arl2bp, Epb41l2, Fkbp1a, Epha3, Usp28, Pbdc1, FCGR1A, Rab7b, Cep85, Rpl22l1, Slc8a1, P3h3, Hapln1, Ptbp1, Far1, Katnal2, Map3k1, Cenpk,
Gopc, Rbms2, C1qc, Cyba, Adamts4, Ercc6l, Pimreg, Pif1, Ankle1, Rnf181, Rps4x, Tcerg1, Abhd5, Tnfsf13, Slc37a2, B4galt6, Ncapg, Kpna3, Mgp, Nsl1, Eya3, N4bp1, Heg1, Scoc, Egflam,
Frrs1, Mcm4, Zdhhc20, Vars1, Gins2, Chka, Hat1, Fxyd3, Mis18bp1, Tagln, Havcr2, Calm3, Rps21, Kcne3, Tceal9, Gpr31, Ppl, Rps15a, Rab11fip5, Cdc25c, Kif3a, Pdlim7, Luc7l3, Arln, Cfap69,
Appbp2, Lrrcc1, Ddx39a, Lsm5, Taldo1, Rcan1, Rcn1, Ppp1r1b, Fgd3, Zcchc2, Rhob, Jpt1, Nek2, Cep152, Trmt6, Tedc1, Nde1, Slc29a3, Eno4, Stx7, Cox6a2, Hspg2, Sox9, Elovl7, Rhoj, Ppt1,
Phrf1, Olfm3, Cenpa, Pmepa1, Ccna2, Atr, Cx3cr1, Fads2, Fzr1, Vcam1, Ccdc86, G3bp2, Ciapin1, Ralgapb, Bbln, Tfdp1, Svil, Commd1, Itga5, Cenps, Slc1a5, Gucy1a1, Etf1, Snrpf, Pde4a,
Lbh, Emp3, Tmem54, Lgmn, Sack1a, Cd9, Eda2r, Lpcat2, Rgs4, Fry, Asxl1, Mal2, Chmp2b, Gtse1, Ezh2, Zbtb41, Vstm4, Snx7, Col6a3, Ehbp1l1, Agps, Esm1, Hmgn5, Gpr137b, Ctdspl2,
Spic, Erln, Srsf10, Ddit4l, Sec23ip, Adam8, Syce2, Sgk3, Cyrib, Col6a2, Bub1, Rpl15, Capsl, Esco2, Tpm4, Tra2a, Ripk4, Aldh1b1, Capza1, Adora2b, Loxl1, Arl5c, Timp3, Neu3

Gene set: GSE176093 2 V 3 MINERAL OIL MOUSE
Study: GSE176093
